Organism: Homo sapiens
Source: Enrichr library RNAseq Automatic GEO Signatures Human
Set type: genes differentially expressed between conditions of a GEO RNA-seq study

Up-regulated or higher (250):
RND3, ENAH, FLNA, PRKAR1A, ACTR3, CAV1, ARPC2, TPM1, FLNC, CAP1, DPYSL3, FBLN1, SERINC1, CSRP1, CAPZA1, PLOD2, EIF5A, ROBO1, RPS27A, EIF4H, TMSB10, TAGLN, ACTG1, HIF1A, H2BC12,
COL3A1, LGALS1, RPS6KA2, EIF3C, ZFR, TRIM16L, YWHAZ, ARHGAP5, IL6ST, SURF4, MAP1B, ANXA5, MYH9, NARS1, MYO10, MORF4L2, PALLD, EEF1G, IGFBP7, DDX21, ARL6IP1, UQCRH, VIM, PRDX1, MRFAP1,
SCARA3, ATF4, FERMT2, MYO1C, KIF5B, FBN1, TGFBI, RTN3, CAPZB, TMOD3, PERP, RPL30, COL4A1, DSG2, LAMB1, GSTP1, LPL, COL4A2, COTL1, RNF145, LITAF, RALBP1, MYL12A, CALR, AC004057.1,
RPL24, CDH2, FKBP8, HSP90B1, TMSB4X, ARPP19, HLA-C, ZC3H15, MYL6, MCAM, TJP1, GALNT1, H1-2, CSDE1, TMBIM6, RAI14, HDLBP, NIPBL, SUB1, PPP2CA, CALM2, EPRS1, LAMP2, XRCC6, DNAJA1,
AP2B1, PPIA, CAPN2, SLC6A6, ANOS1, UBC, ANXA1, CERS6, TUBB, CALD1, CNN2, TAX1BP1, XRCC5, CAST, NME2, RPL39, AKAP12, RPL9P8, GNB1, CDKN2B, RSL24D1, DAP, YWHAQ, RB1CC1, LDHA,
TPM2, RPL11, SPINK6, SBDS, KIF20A, PMEPA1, SF3B1, ITGA11, CD44, PLS3, ITPRIP, CCN2, ZBTB38, NPM1, FAT1, TLN1, LAMP1, ACTN4, TARS1, MTPN, CCPG1, HSP90AA1, ENO1, OAZ1, GOLPH3,
RHOA, STOM, CAVIN1, CLIC4, S100A6, CCT5, SEMA3C, CD59, STC2, YARS1, ERBIN, TCP1, ARF1, APP, SEC13, RPL26, MYL12B, L1CAM, PFN1, NACA, TOPORS, RNF168, KRT17, KPNA6, HSP90AB1,
EZR, ZFP91, CRK, PSAT1, CENPF, ANXA2, EDIL3, RDX, RIMOC1, NDUFS5, PXDN, YBX1, COL5A1, GNG12, MTRNR2L12, ITGB1, BASP1, TUBA1B, NUCKS1, UBB, MTRNR2L11, RPS6, A2M, SINHCAFP3, CTNNB1,
DSTN, ADAM12, TIMP2, RP11-641D5.1, THBS1, CTNNA1, HMGB1, STRAP, RPL19, CFL1, PPIB, NOLC1, GDI2, LAMA4, PGAM1, TPM4, MTDH, PTMA, ACTB, SRP14, CANX, GNAS, SEPTIN7, TXN, PEG10,
EIF3I, ACLY, IRAK1, TES, GOLGA4, ITGAV, LDHB, CKAP2, TPM3, YWHAG, WNK1, ATP6V1A, FSTL1, EEF1A1, B4GALT1, ACTN1, VCP, BTF3, TAGLN2, YWHAE, MSN, FN1, FTH1, DNAJC3, KDELR2

Down-regulated or lower (250):
A2ML1, ABCC2, AC010970.2, ADCY9, ADGRE2, ADPGK, AFG3L1P, AHSA2P, AKAP13, AOPEP, AP000304.12, AP004289.1, ARHGAP30, ARRDC1, ATXN3, AUP1, AZIN1, B3GALT4, B3GNT7, BEST1, BMP5, BNIP3P25, BRD7P4, BRF1, C11orf71,
C15orf40, C19orf48P, CCDC170, CCNL1, CCZ1B, CDC5L, CDH10, CFAP54, CH17-270A2.2, CHD7, CIMAP1B, CLK3, COX7C, CPA4, CSKMT, CSMD3, CTB-60B18.10, CTC1, CXCL2, DAG1, DBP, DDX31, DDX39B, DGCR8, DKC1,
DKK1, DMKN, DNAI7, EIF4A1, EIF4A2, ENKD1, ENOSF1, EZH2, FAM86HP, FANCA, FASTKD4, FBXL22, FGF23, FLT1, FSD2, GGCX, GLRX5, GNL3, GPRC5A, GRAMD4P3, H2AC11, H2AC25, H2AC6, H2AC8, H2BC15,
H2BC20P, H2BC4, H2BC8, H3C10, H3C14, H3C15, H3C8, H4C16, H4C2, H4C5, H4C8, H4C9, HEPACAM, HERC2P3, HINT3, HLA-DQA1, HMCN2, HOXA9, HSPA8, ID1, ID3, ITGB1BP2, KAT7, KDM2B, KLHL21,
KLLN, KLRC2, KLRC4-KLRK1, KLRK1, LAMA1, LMOD3, LRRC37A4P, MAP1LC3B, MFSD12, MICA, MOGS, MORN3, MOV10, MRPS25, MT-ND5, MT-ND6, MTND1P23, MYBBP1A, NAV3, NBPF9, NCALD, NEUROD2, NOP53, NOP56, NPM1P40,
NSMF, NUTM2HP, PDCD11, PFAS, PHB2, PLCB2, PLEKHJ1, PMS2P10, POLH, POLR2J3, POM121C, PPM1N, PPRC1, PRDM12, PRDM15, PRDX3P2, PRRG3, PRSS12, PTCD3, PTCH2, RABGGTB, RACK1, RANBP1, RBMX, RGS16,
RHOF, RIMKLB, RP1-34B20.21, RP1-76C18.1, RP11-101O6.2, RP11-423H2.1, RP11-47I22.4, RP11-677M14.6, RP11-820K3.3, RP5-1065J22.4, RPL10, RPL13, RPL13A, RPL17, RPL18A, RPL21, RPL23, RPL23A, RPL27A, RPL3, RPL32, RPL4, RPL5, RPL7A, RPLP2,
RPS11, RPS13, RPS18, RPS2, RPS20, RPS3A, RPS6KA6, RPS8, RPSA, RRM2, RTN4RL2, RUSC1, SBK1, SCYL3, SEMA4A, SEPTIN1, SFT2D3, SGK1, SH3GLB2, SHF, SHISA9, SIAE, SLC12A3, SLC35E3, SLC4A1,
SLC7A2, SLC7A6, SLITRK5, SMG1P1, SNHG32, SNHG33, SNX31, SPPL2B, SRP54-AS1, ST6GALNAC2, SULT1A1, SUPT5H, SYT14, TACR2, TAF1D, TAPBP, TBX3, TEX2, TGFBR3L, TM4SF1, TM4SF19, TMC5, TMEM107, TMEM138, TMEM214,
TMEM92, TNFSF13B, TNPO2, TPT1, TRMT5, TTI2, UBE2G2, USP4, USP8, VMP1, VPS13D, WASH6P, WDPCP, WDR6, WDR73, XXBAC-BPG246D15.9, ZBTB45P2, ZC3H12B, ZNF302, ZNF333, ZNF347, ZNF432, ZNF638, ZNG1C, ZNG1E

Set: Screen Isoginkgetin Blocks Elongation GSE86857 29
Study: GSE86857
